Organism: Homo sapiens
Source: CM4AI KOLF21J CRISPRi Gene Perturbation Atlas, Harmonizome

Up-regulated genes (248):
HSPA1L, EBPL, CD99, AVPR2, EN1, PPP2R1A, RNF31, KAZALD1, SAR1A, OR14I1, KASH5, ZNF232, ATOH1, LAMTOR1, APBB1IP, RHOXF2, PRAP1, PSG1, SYTL5, HCRTR1, BDKRB2, KLHL1, CTF1, AQP6, ANKRD55,
PSMB3, SCARA5, IL12A, SERPINA5, MCHR2, RRAGD, COLQ, PTCRA, SYDE2, RBM24, CCDC152, ADGRD1, CBX8, RECQL4, SCG3, HIGD1B, TBX10, TBX1, PTCD2, RCHY1, PTGFR, COX4I2, TMEM72, PCMT1, HMX2,
CLEC19A, ZMYND12, CIMIP2C, CFAP73, AKAP14, GATA5, RFPL3, LILRA6, TCEA3, NAPSA, DMRT3, TNFRSF19, GAGE10, TMEM263, VSIR, PTGER1, FBXO15, FAM181A, HBA2, RFPL2, ZAR1, OR2A25, BST2, C20orf204, ALDH8A1,
PALS2, RASA4, NANOGNB, SPAAR, BSX, RTRAF, STARD9, APOA1, NANOS2, S100G, NEMP1, GSG1, BTBD10, SLC26A4, SPAG8, NLRP1, FPR2, NMUR2, KLC3, CCL25, HMGB2, POPDC2, IL17C, MYO1A, MAP1LC3C,
IRF8, ZFP92, PET117, RAB40AL, MUC13, GFI1B, DND1, DNAH12, XCR1, SLC7A9, ID1, NOX3, CLEC20A, DMP1, DCST1, MAP4K2, COL20A1, CHRD, MYO16, CCNI, AZGP1, DYNC2LI1, C16orf78, ACO2, NUP54,
PDE6C, HAL, ITGB7, KCNN4, ALDOB, ANKRD37, FSHR, CD72, IL16, CSNK2A3, BTK, DLK1, MSX1, GTPBP6, RXFP4, CNTNAP4, LCN8, KDM6B, PATE3, ATP5MGL, DOK3, NWD1, UNC13B, CXCR4, ERN2,
ABCA8, LMNB2, STOML1, COX8C, GBA1, KCNN2, RGPD1, TEX36, CA14, PIGZ, CDH10, FRG2C, OR2AG1, ADAMTS15, CCNA1, FCGR2A, KEAP1, ITIH6, ARR3, GABRR2, BRCA1, HTR5A, DNAJC30, ZPBP, FBP1,
HSD17B13, CNTFR, TLR8, CX3CR1, AMPD1, CDKN2AIP, CRYBA1, THBD, RGS11, KCNE4, CPB1, F8A2, MAGED4, ELOA2, GAS2L2, GOLGA6D, SLC6A13, C6orf118, FOXR1, ITGBL1, IQCN, PRORP, BMP3, MEST, C15orf61,
UNC5CL, S100A1, ST6GALNAC1, TSPAN1, GPR37L1, MARCHF10, TOP2A, AJM1, ASCL2, GUCA1B, PLG, RPAIN, FMO2, GJB3, ALDH1L1, MPO, TTC16, RNASE1, TSKS, DAO, FBXO9, LRTM3, OR2A42, FAM216B, ZNF341,
GARIN1A, MRGPRE, SPATA31G1, FAM221B, HMGXB3, CST7, DTWD1, SHE, ADH1B, LOC124902436, ABHD5, LGALS12, PAAF1, IDO2, SLCO4C1, NGB, LCN10, DISP2, MRPL53, PLCZ1, FOLH1, NPIPA8, HHIPL2

Silenced gene: TPD52
